Gene list: sickle cell anemia DOID-10923 human GSE11524 sample 481
Species: Homo sapiens
Database: Enrichr library Disease Perturbations from GEO
Study: GSE11524
Set type: genes differentially expressed in disease samples or models against controls
Resource: http://www.ncbi.nlm.nih.gov/geo/

Up-regulated or higher (371):
LINC00240 LOC100506979 AKR7A3 USO1 TRUB2 LDB2 CSMD2-AS1 PYGM NINJ1 ATP5F1D JCAD ADGRL4 PCYT1B IFI27 PRR7 ATOX1 TCEAL9 AGPAT1 UBAC2 FABP4 PRDX5 POTEKP PPDPFL NIPSNAP3A BBLN
TSPAN13 VNN1 CPOX PPP1R14A TUBB3 STARD3NL LOC284263 SMG1P5 LXN SCML1 CKB TMEM158 ARG2 ABHD17A SH3BGRL3 COQ4 HOMER2 BAGE4 CPQ CD96 SLC7A5P2 GLRX5 LGSN TAS2R10 RCL1
LINC00520 FHL1 ITGA2B CMPK2 MIEF2 RAB4A CETP H2BC12L BPGM AMFR GOLGA6L6 SCGB2A2 LOC84214 MYBL2 FHL2 ZFAND3 LOC728084 TUBB6 PRELID3A GCSAML HBA1 ACOT7 MAP4K2 ISCU PELI2
HBB UBXN6 HSDL1 LOC102546226 TSPO GNMT KLHL21 BEND7 RNASEK LOC100507054 MT1X WWC3 LOC101927907 CLPP CYP24A1 NCAPG2 PRKAB2 GDPD2 SHF LYL1 FXYD5 SHE ILK BLOC1S6 ATP6V1B2
KHDC1 OSBP2 MAP2 ATP6V0C HPR CTSW NT5C1A SEPTIN5 SLC26A8 ZNF22 HPSE CAV1 CMKLR2-AS TSPAN2 PLOD2 COTL1 IFI6 FTH1 ALAS2 SLC16A4 CENPU LOC101929210 GABARAPL1 PKM GRN
BACC1 H2BC17 ZNF580 TCHH ACO1 MAF1 CD38 RHAG MGAT4C LCN2 PTMAP5 HTN1 TFPI2 CA1 MRPL37 KIAA0408 LINC01533 CPED1 UBALD2 H2AC19 LOC101927292 LRRC74B CST7 ZYX ARID3B
DAB1-AS1 IFITM2 BAHD1 FLJ20712 ME1 LANCL3 FCGR2A P2RX1 SLC4A1 TRARG1 BAMBI BEX1 LOC101927668 TPM4 INHBB SPATA12 SOCS2 VPS28 BSCL2 ERLN PAQR4 NRGN CREG1 MT1E DAP
NIPSNAP3B YIPF3 LOC441179 SMIM3 VEGFC POLR2E E2F1 PPP1R14C TBL1X PIK3R3 MARCHF2 CD151 LOC100128288 EPB42 GABARAPL3 AMN1 CD300LD-AS1 MAN2B1 UBE2C CFL1 TPX2 MT2A TRAPPC5 LAPTM4B ATP6AP1
GPATCH3 LAPTM5 ISX STIMATE HBM LOC100132891 SERPINI1 ZNF530 MFAP2 KLHDC8B RRAGD SMS GSTM3 LINC00028 C12orf75 MEOX2 EAF1 LOC339862 TMEM164 PCBP1 VGLL4 ZNF385B HRES1 DLGAP5 GP9
LOC554207 LOC100505729 SELENBP1 ARL4A NFE2 SUSD5 PLEKHO1 KEL C12orf76 RLBP1 SPDL1 LOC100288693 PCDHB16 STAC PCP2 MEIS3P1 MCM2 CKAP2L CSN1S2AP PPIC HMMR-AS1 HERC2P3 TGFB1I1 LOC100506130 NME7
CCM2 RFC2 XK ATP11B RASSF1 MPST GYPB HBD TP53I3 LOC389831 FAM181A TMEM219 AQP10 CMTM5 SPHAR CAVIN4 SPARCL1 AP2S1 COL10A1 STK40 CAV2 GYPA CLSTN2 SEL1L3 SUCNR1
BCR CD82 PPP6R1 TEKT4P2 DYNLT3 KLHL32 SMIM5 FCGR2C ZNF22-AS1 OXTR CLIC2 ERVMER61-1 LOC101929488 RSAD2 SNHG11 CHRNB4 MLLT11 ANKRD33 LINC00960 WASF1 IDO1 CH25H SH3GL1P1 PLS3 CAPNS1
MYL9 TXNL4B SIAH2 GLOD5 NDUFAF3 WASIR1 RNF24 GPX4 HBG2 PHETA1 FAM107A PLTP PROK2 RALY CCNG1 GNAI2 OAZ1 HLA-A KCNA3 ROBO1 A2M AHSP CENPH ST7-OT4 ARPC1B
CCT6A3P IL40 LOC100507525 IFITM3 ZNF346 PPY2P PRXL2C PLA2G4A LOC100130705 PCTP PLCH2 MIR100HG ANKLE1 LOC730202 PRKCD HSPA2 HSPB1 ZC3H11D MMP1 CRYM AKR7A2 INPPL1 HYAL3 MTMR2 CLEC2L
PPP1CA ANKRD6 TCIM TSPYL2 TIMP1 H19 PALM2AKAP2 GPI SEPTIN7P9 PAX8-AS1 BLTP3A AGL LOC91548 INHBE ATP1B1 CYTL1 G6PD ABCB10 FABP5 ATP6V0B CHID1

Down-regulated or lower (229):
ABCA11P ADA2 ADGRE2 ADRB2 AGBL2 AGT ALDH8A1 ALLC ARHGAP15 ARMC3 BCL9 BEX2 BEX5 C16orf54 C1orf87 CA2 CAGE1 CATSPERD CCL3 CCR5 CD2 CD3D CD3G CD48 CD86
CD8A CDCA7L CDKN1B CEBPB CELA1 CERNA1 CHN1 CHST15 CHSY1 CNEP1R1 COX7C CSTA CTSS CX3CR1 CXCR1 CXorf65 CYP20A1 CYTIP DCLRE1A DDX11L2 DENND2D DPEP2 DPY19L1P1 EEF1A1 EFNB2
EIF3H ENO2 EOLA1-DT ERCC3 EVI2B EWSAT1 FAM131B FANCG FGL2 FNDC4 FRMPD2B G6PC2 GARIN1A GIMAP2 GIMAP4 GIMAP7 GNPDA1 GPR171 GPR183 GZMK H4C3 HSD17B3 HTR2B ICOS IFNA21
IFT46 IL10RA IL2RB IL7R IPCEF1 ITK JAM3 JAML KIF13B KIF21A LDHA LDHB LEF1-AS1 LEFTY1 LEPROTL1 LINC00112 LINC00311 LINC00324 LINC00326 LINC00525 LINC02912 LINC02915 LIPF LOC100130992 LOC100287896
LOC100505946 LOC100506652 LOC100506748 LOC100506831 LOC100507164 LOC100508226 LOC100509911 LOC100510495 LOC101927616 LOC101928401 LOC101929549 LOC202025 LOC339622 LOC346887 LRRC25 LRRC31 LRRN3 LY86 MAGEE1 MAGEH1 MAL MAP3K4 MEST MGC20647 MGC40069
MIR181A2HG MIR646HG MMACHC MYH2 MYOM2 NAT8B NELL2 NEXN NFE4 NLRC5 NMRAL1 NR3C2 NT5C3B OLFM4 OR4D2 PAQR8 PITPNA-AS1 PMM1 POLR3D PPP1R13L PPT1 PRKXP1 PROSER2 PRSS36 PSMD6-AS2
RAB33B RAPGEF6 RASGRP1 RBMX2 RBPMS2 RIOX1 RNF111 RNF20 RNF32-DT RPL12 RPL13A RPL21P19 RPL23A RPL23AP7 RPL24 RPL27 RPL30 RPL32 RPL34 RPL39 RPL6 RPL9 RPRML RPS13 RPS17
RPS18 RPS20 RPS21 RPS25 RPS29 RPS3 RPS3A RPS4X RPS6 RPSA RTL6 S1PR1 SCAMP1-AS1 SCFD2 SELL SERINC5 SHQ1 SLA SLC35A1 SLC51B SLC9A8 SLITRK2 SMIM26 SMYD4 SORL1
SPMIP6 ST20-AS1 STK10 TERB2 THEMIS TMEM184C TMEM200A TNFRSF1A TPK1 TPO TRAT1 TUBA1A UBAP2 UBASH3A ULBP3 UQCRC1 VWA8 WDR11-DT XIST YTHDF1 ZFP3 ZMYND12 ZNF182 ZNF257 ZNF284
ZNF286B ZNF319 ZNF385D ZSCAN16
